Gene set: CPC014 A549 6H-s1014-10.0
Species: Homo sapiens
Database: Enrichr library LINCS L1000 Chem Pert
Set type: genes differentially expressed after treatment with a drug or compound
Resource: https://clue.io/

Up-regulated or higher (64):
ABL1, ACTL7A, ADAP1, ADCY9, ADGRE5, ALOX5AP, AMT, APEH, APOE, ARFIP1, ARID4B, ATN1, BATF, BUB1, CA12, CACNA1D, CASP6, CAT, CBFA2T2, CD4, CDC14A, CFAP45, CIZ1, CLPX, CLTA,
CNOT6, CR2, CYP2E1, DNAJC6, DSG2, EAF2, EDA, ELK1, EP400, ERG28, FN1, GRWD1, HGF, HNRNPH2, ITGA7, ITPR1, LHX1, MAP2K2, MEIS3P1, MT1G, MTMR7, NAXD, NBR1, NCR3, NOC2L,
NOLC1, NOTCH1, NPRL3, NTRK2, PIK3R3, PLEKHH3, PMS2P1, PROS1, PTPRF, PWP1, RENBP, STK10, TAOK2, TMEM161A

Down-regulated or lower (32):
FAM149B1, RAI14, LHCGR, CEP131, IKBKE, XBP1, ARHGAP25, GATA3, CCL18, ALOX5, AURKA, ACSBG1, ADCK2, GTSE1, FDFT1, RFPL2, SH3BP5, MTCL1, RFX1, EED, CDKN2D, TSPAN4, ACO2, SESN1, PLXNA1,
ADAM5, PLSCR1, AASDHPPT, NRAS, FXYD7, C14orf93, ARID5B
